PIK3R4
Homo sapiens, Harmonizome dataset LINCS L1000 CMAP CRISPR Knockout Consensus Signatures

phosphoinositide-3-kinase, regulatory subunit 4.  (NCBI Entrez Gene Database, 30849)

Link: https://ncbi.nlm.nih.gov/gene/30849
Set type: gene perturbation
Association: gene-gene associations by differential expression of gene A following perturbation of gene B
Measurement: gene expression by L1000 assay

Increased expression (250):
LTF, LCN2, KRT23, PRG2, SCGB2A1, SERPINA1, DEFA4, S100A12, CAMP, ASRGL1, MME, CLC, BPI, XIC, RGS10, MX1, G0S2, CAMK2N1, PCNA, ALOX5, OPHN1, PITX3, IFITM1, IFIT3, OAS1,
TUBA1A, SLC26A2, GABRP, SCD5, C3, CLEC11A, DDAH1, CEACAM8, HSDL2, TCN1, HERC6, GREB1, HP, FSD1, TCL1A, CD52, DMAC2L, DPP4, IFI44L, RSAD2, CEACAM1, KLK10, SFRP1, DKK1, SCGB1D2,
ECM1, QDPR, MYB, MGAM, POLR2D, WASHC4, LST1, TMEM164, IFIT1, ALDH1A1, AFP, RUBCNL, SRPX, BCL2A1, MLPH, IGF1, ADM, ARG1, LRRC17, SLC47A1, OAS3, VTCN1, AHSG, DNTT, AKAP7,
SELENOP, PLIN3, DHRS9, PGLYRP1, VPREB3, NXF3, CENPU, IL17RB, FASN, KLK11, PIM1, DDX42, APOD, CHPT1, CKAP4, MPO, POLE2, IFI6, CASP10, COL5A2, APOH, NPAS2, CFI, RBBP8, SPDEF,
PLIN1, IL1R1, COL1A2, THBS2, FN1, LYZ, LGALS3BP, CDCA4, AKR1C3, ZBTB18, F2RL1, OAS2, XAF1, CXCL8, CKS2, CD74, RUNX1, MMP8, CPM, SORD, HSPB1, CHI3L1, IFI27, IGF2BP3, MBOAT7,
TRIM22, STC2, UGCG, NT5E, CLDN3, VAV3, ACSL4, ISG15, KRT14, KLF10, SERPINA3, CHAC1, CAPN3, RRAGA, PDZK1, MX2, TFPI2, GALC, GJA1, SEZ6L2, ART3, LGALS2, PYGB, SRGN, GMPR,
NME4, ESR1, HACD1, ADD3, NIBAN1, H2AC6, KANK1, ATP8B1, AZGP1, ACTG2, PAGE4, CPA4, GALNT6, PRTN3, MACROH2A2, LPAR1, PLAAT4, ZNF611, CILP, MS4A1, SPON1, RTP4, FCGR3B, ALDH5A1, RHOB,
A2M, TM4SF20, FCN1, CALML4, THBS1, MS4A3, LAMB1, GNG10, PPBP, PALMD, ANXA3, ANXA4, EPX, AGT, EFR3A, NDUFB1, SERPINE2, DMBT1, PUDP, SLC15A2, DCK, IGLL1, RHOBTB1, VPREB1, TIMM9,
NFE2, DPH5, IFI44, STX3, AAMDC, OFD1, MSRB1, LIF, NT5C2, ABCC4, SLC27A2, MAGED1, CCDC86, MTF2, PANK2, RASGRP1, ZNF160, CHN2, CD1C, FABP5, HDAC9, ORM1, MZT2A, TMEM260, TGFB1I1,
ITGA2B, DNAJC9, ZNF91, PADI4, IFI35, PRG3, ANXA13, ELF3, MAPT, VNN1, IPO13, PAPSS1, RETN, KRT15, TNNT1, SERPINA5, JRKL, RNASE3, BUB3, PECR, OAT, SELENOF, KLK5, MPHOSPH8, RIGI

Decreased expression (250):
PIK3R4, CA2, ACKR3, SERPINI1, TMEM45A, PTGER4, ADIRF, ID1, CXCL12, CRABP2, CPE, TMEM204, PDE10A, SSBP2, SPRED2, S100A2, GAL, PAN2, FIS1, ITM2A, LIMCH1, CD44, CD40, KCNN2, DSE,
EMP2, CXCR4, PLK2, CTSZ, GREM1, AUTS2, MT1M, GCH1, PCDH17, ARG2, NPTX2, FEZ1, THBD, IFNGR1, PRDX2, ACAT2, DCLK1, CHN1, TAC1, TCP1, TSPAN8, UAP1, IL11RA, GAREM1, CCN3,
CDC42SE1, PFKP, FAIM, CCL4, TMEM255A, HSPA4L, FGF13, TCEAL2, ITM2C, ITPR1, NDUFB4, CLU, TMEM176B, CCNB1, NDN, CRIP1, GIMAP6, ADGRL4, CHP1, FRZB, ABLIM1, NELL2, BEX3, VCAM1, SELE,
AP2M1, COXFA4L2, PKIA, MAL, ELL2, RCAN2, NTRK2, GLS2, PDE1A, PDE2A, HMGN5, KMO, EDNRB, CD14, OLFML2A, TSPAN12, MAP2K1, MRPL3, PER1, SELENOT, CDC42, SOX11, EHD4, SLC6A8, CALCA,
CLDND1, RHOBTB3, CDYL, KDR, XPO7, PBX3, SCG5, ID2, SPCS1, AKAP8, PITPNC1, SLC12A2, ZBTB10, NOTCH3, ASS1, UPP1, OLFM1, PIP4K2A, PELO, DOCK9, MAN1C1, APOLD1, LINC00623, PGAM1, SNAI2,
MPPED2, COX17, LEPR, PSCA, MLF1, MUC4, DIAPH1, FGFR2, GPR87, IL10RA, BMP2, PRPF3, PPP2R2A, ABCF3, AQP3, GLUL, FZD10, IMPA1, RAB7A, INSR, DACT1, MYO1B, CNBP, CLCA4, SOHLH2,
CAMTA1, MGP, MFAP2, PPP1R16B, ANOS1, SLCO2A1, MN1, FMO3, PJA1, PER2, COPS7A, CEBPD, CBS, WBP11, SKIC8, PTGS2, FAM13A, SLC33A1, SPRY2, SERPINB4, HOXC10, BOLA1, OLFML2B, TSC22D2, ETNPPL,
UGT2B17, C1QB, CALB1, ASTE1, ODC1, IL6, F13A1, GSK3B, PRKCZ, MEF2C, POLG2, RAPGEF4, ADGRL2, PDE4D, RADX, ISL1, IFT122, STK10, SLC31A2, CLIC2, BTG3, CXCL5, BCHE, KLF4, GLT8D2,
KIF2A, HCRT, FGL2, UGT2B15, TBC1D2B, ACOT7, PI4KA, NME3, BMP6, MYLIP, CP, CLEC3B, ANGPT2, DLG1, PHF10, HMGCS2, CDH5, NAP1L3, TIMP1, MAGEA3, SLC38A1, ADCY3, MCL1, FLT1, ENTPD1,
MMP12, TOX3, ADGRL3, MYH9, CREM, SST, CMAHP, MPC1, TARDBP, CALCRL, ANXA10, CDV3, THY1, TNIK, AOPEP, ADH1C, MLF2, STK26, PSMB4, GPC4, HECA, GATA2, PPP1R13B, CD55, CAPG
